Organism: Homo sapiens
Source: Enrichr library Sciplex Drug Perturbation Signatures 2025
Set type: genes differentially expressed after treatment with a drug or compound
Resource: https://jaspar.elixir.no/

Up-regulated or higher (500):
MEGF8 FNDC3B HM13 MAP2K1 PACS2 ZC3H8 GLB1 STIM1 FCHSD2 NUMB MICAL2 TRAPPC6B NFAT5 TOM1L1 ITPR2 EML4 SUCO NCOA2 HEATR1 NCOA3 TMED3 ITFG1 PDE8A NSRP1 RICTOR
KHDRBS1 AKAP12 RAD23B RPS16 GTF2I BICC1 ZNF609 SLC38A1 MARCHF7 IGFBP3 UBE2E1 HOOK3 TNS4 DCAKD PANK3 RABGAP1 DENND5B CSNK2A2 ARHGEF28 JADE1 DOCK1 CTSL FAM107B MLLT3 CTNND1
FN1 SLC9D1 LRRK1 TXNDC11 TASOR2 TPCN1 MYO1E INO80D ANKRD17 KLHL5 YIPF4 GDF15 KSR1 JUN NRG1 FTH1 PDLIM5 USP8 PYGL KAT6A PPP4R3A AGFG1 YWHAZ PDE7A FOXK1
MKNK1 ACOT11 CTSS SESTD1 SHANK2 FAR1 CEACAM1 MDM2 FOSL1 OSBPL9 CD55 FOSB ITGA3 UIMC1 IGSF1 NRP1 MCU ING4 KIFC3 RAB6A SEC63 NRF1 FGB HEATR5A FCGBP
SLC38A2 SND1 RPS6 PIGB CACNA1D SANBR MBTD1 ACSL4 MUC5B TCP11L2 VKORC1L1 SH3PXD2A TM9SF3 ZFAND3 MYO5C ZNF827 ST7L BZW2 TMOD3 RIOK3 PSMA3 HNRNPA2B1 PTPRJ RNF13 ZFAND5
UNC5D ARHGAP26 MYO9A DIPK1A CEMIP2 HMGCS1 MAVS BAIAP2L1 SEC24D UBE2R2 SPAG9 PDE4B FOXO1 PHLDB2 NFATC3 TMEM135 QSER1 ST3GAL1 ZFHX3 ERC2 PLEKHH2 USP9X LIPH RERE ETV5
HIBADH USP53 AKT3 NTN4 USP34 NIPSNAP2 RPS8 COMMD6 TPD52L1 CPT1A IGF2BP2 ABCC3 PPIB RAP1GAP2 LGR4 UTY NR4A1 RBM39 MMAB SLC12A2 SSR2 AHNAK ACTN4 NCOA7 SLC33A1
CP PRR12 PSME3IP1 RUSC2 SVIL UBAP1 CYP24A1 SLC25A21 SLC12A6 SETX HERC4 ABL1 MBTPS1 TACC2 PTGS2 RRBP1 TRPM7 NECTIN2 BMPR1B PHLPP1 NBAS SEPTIN6 AVPI1 DGKH PLCB1
INVS SEMA3C ATXN10 URB1 PTK2 FAM133B TBC1D15 NRAS SATB2 TRIM2 SRGAP2 GOLPH3L MLLT10 PDK4 PLEKHA5 TFPI ANAPC5 ACTG1 SDK2 RPAIN CYP20A1 B4GALT1 DTNB PIBF1 ZNF507
HDLBP CEP95 SIMC1 SERINC5 SLC7A11 GPCPD1 CRIM1 UBE2H USP49 BMP6 SYT17 CTNNA1 NPLOC4 RASAL2 CD151 RHPN2 RPS6KA3 PCSK6 SCFD1 HUWE1 PROSER2 PLAUR ARL15 DOCK9 SLC16A3
HNRNPC TPM4 SH3RF1 FSTL3 RHOQ ARID1B UGGT1 EPS8 DYNC2H1 MAML3 NEDD9 OCIAD1 SOX4 RPL18 TGFBR1 GNB5 HSP90B1 ATG10 RPS9 STXBP5 MAP7 LHFPL2 CSNK1D RALGAPB ACACA
UBE2D2 TCF12 CNNM2 ACACB PLS1 TGM2 CAVIN1 TRNT1 PCDH9 NR4A2 SLC4A7 GSR NAT8 NF1 ERN1 RMND5A TRIM66 MED29 RALGAPA2 TTC1 RPS27A MYO1D TRIO MOSMO RAPGEF2
WIPI1 UBE4B SETD7 USP25 NEBL MNAT1 PTPRF POLR2A ANKH NOP53 ITGAV SLC23A1 CNKSR2 RNF19A CA12 PTPN4 SPATA6L LMCD1 PDXDC1 LARP1B TNRC18 RALY LOC102724023 ABLIM1 SMIM14
LPGAT1 PCNX2 PLPP3 GAB2 ABCC1 USP12 SFXN1 TOR1AIP2 EVI5 FAM117B MICAL3 SPG11 EHBP1 MTCL1 SAMD11 SEC24A MED15 STX16 NHSL1 JAZF1 SOS1 SIAH2 CAMTA1 AGTPBP1 RHEB
FBXO11 SMIM44 TNS3 ZNF207 NDFIP1 SEMA3A ST3GAL2 PAPSS2 UNC13B ERRFI1 DNAJC3 IQGAP1 RNASE1 RPS3 FAM120A CHORDC1 XRN1 SEL1L3 FGA TM4SF1 KIAA0319L ZNF337 USP36 LAMP2 ABHD3
PAFAH1B2 UBE3C PDE1C ATM MYO6 DYNC2I1 GALNT15 VEGFC EPHA2 CHGB COA1 FANCL TNRC6B HIF1A MPRIP METAP2 DGKD SPRED2 VPS13A SUPT6H EZR ARHGAP17 NR4A3 GCC2 RPS17
UBA6 SKIL COL11A1 BTAF1 SLC36A4 IGSF11 MLPH SLC25A12 MYADM THSD7A AGR2 RPLP2 MFF NXN UACA UNC13A CHCHD3 SYAP1 MFHAS1 STOM SOCS4 IL18 SLMAP LIMCH1 CCDC91
ARMH1 HBP1 ECE1 CSTPP1 PCOLCE2 LRMDA SLC30A7 HLA-DMA NR6A1 MUC5AC ASXL1 TMEM117 SRSF4 PMS1 MIDEAS PIKFYVE PABPC1 CTNNB1 LAMA4 FER NT5C2 GNAI1 LANCL1 PIN4 PLCB4
ABCC4 RAB2A RPL13A RASEF ANKRD28 THSD4 DLG1 SYNRG EPAS1 NBEAL1 TMEM39A SMAD2 PCED1B HIP1 MIA3 FAM193B RBM28 GOLGB1 TANC2 FAM222B NR1D2 AAGAB TOR1AIP1 ZNF346 RPN1
PHF20 ZMIZ1 MRTFB CLYBL RPL15 PAPPA GORASP2 AHI1 ARF4 EDARADD JUND HECTD4 TMC5 PLEKHG2 GPRC5A ARIH1 VASP MAP3K8 DNHD1 AGAP1 ENSA CYB5B ANKRD13C TBC1D23 TAF15

Down-regulated or lower (499):
AARS1 ABCC2 ABHD2 ABTB3 ACAP2 ACBD3 ACBD5 ACLY ACVR1B ADAM10 AFF1 AGGF1 AHNAK2 AK1 AKAP13 AKAP9 AKR1B10 AKR1C1 AKR1C2 AKR1C3 ALDH3A1 ALG13 ALG8 ANKS3 ANTXR1
ANXA2 AP2A2 AP2S1 AP3B1 APP APPBP2 ARFGEF2 ARHGAP35 ARHGAP42 ARHGDIA ARID4B ARMH3 ASAP1 ASCC3 ASH1L ASPH ASPM ASTN2 ASXL2 ATE1 ATF7IP ATG5 ATL2 ATP1B1 ATP2A2
ATP2B1 ATP5MC1 AVEN BAZ1B BCAR3 BCAT2 BICD1 BLTP2 BLVRB BPTF BRD3 BSG BTBD7 CALD1 CALR CAMKMT CAMSAP1 CANT1 CAPN7 CAPNS1 CBX3 CBX5 CCAR1 CCDC14 CCDC88A
CCM2 CCNI CCNY CCT3 CD59 CDC42BPB CDK17 CDKAL1 CELF1 CENATAC CENPF CENPK CENPP CEP170 CEP192 CFAP44 CHD1L CHD3 CHMP2B CHST11 CLASP2 CLEC16A CLPX CLU CNKSR3
CNNM1 CNTN1 CNTNAP3B COBL COMMD1 COX8A CPLX2 CPNE8 CRADD CREB1 CREBBP CSDE1 CST3 DAPK1 DBF4B DCAF7 DCBLD2 DDX24 DDX52 DHDDS DHRS3 DHX29 DIAPH3 DLG5 DMXL1
DMXL2 DNAJC5 DNM3 DOCK7 DSPP DYNC1H1 E2F3 ECPAS ECT2 EEA1 EEF1D EEF2K EEIG1 EFTUD2 EGFR EGLN1 EIF2B3 EIF3B EIF3D EIF4G1 EIF5AL1 ELP4 EML2 ENO1 ENTPD6
EPHX1 ERGIC3 ERP44 EXOC4 EXT1 FAF1 FAM168A FANCC FARP1 FASN FAT1 FBXL18 FBXL20 FBXO17 FGD4 FGD6 FHIT FOXP1 FTL FTO GAPDH GART GBE1 GCLC GIGYF2
GLG1 GMDS GNAQ GNAS GNPDA1 GPAA1 GPR135 GPRIN3 GPX2 H3-3B HDAC8 HECTD1 HELLS HELZ HEXA HIPK2 HNRNPH1 HP1BP3 HSP90AA1 HSP90AB1 HSPA4 HSPA8 HSPD1 IBTK IGF2BP1
IMMP2L JPT1 KANSL1 KATNBL1 KDELR1 KDM2A KDM3B KDM5B KIAA1958 KIF3C KMT2C KNL1 KPNA3 KRT18 KRT8 KRT81 KTN1 KYNU LARGE1 LCLAT1 LDLR LDLRAD3 LGALS12 LIN52 LLGL2
LOC112694756 LPP LRIF1 LRP10 LRP1B LRP6 LRRFIP2 LURAP1L MAP3K1 MAP3K13 MAP3K21 MAP3K3 MAP4K4 MAPK1IP1L MARK3 MAST2 MBD5 MCM10 MCM4 MECP2 MED13 MED13L MGST1 MGST3 MIGA1
MIPOL1 MIS18BP1 MKI67 MMS22L MON2 MPG MPZ MRRF MSI2 MTCL2 MUSK MYCBP2 MYO10 MYOF MYRF MZT2A N4BP2L2 NAMPT NCEH1 NEDD4 NEK1 NEO1 NFATC2IP NIPBL NOP56
NPM1 NQO1 NRBP1 NRCAM NRIP1 NSD1 NSD2 NSMCE2 NUCKS1 OLA1 OSBPL3 OXSR1 PALLD PARD6B PARN PBX1 PCDHB16 PCM1 PCSK5 PDCD6IP PDE3A PDHX PDIA6 PER2 PFKP
PFN1 PHACTR4 PHF21A PHGDH PIGL PIR PITPNC1 PKM PKN2 PLD5 PLEKHA6 PLEKHA7 PLOD2 PLPP1 PMEPA1 PNISR POLA1 POLR1A PPARG PPP1R9A PPP2R5E PRDX4 PRDX5 PRIM2 PRKAR2A
PRKCI PRKDC PROC PRR11 PRR14L PRRC2C PSMC4 PSMD1 PSMD6 PSME4 PTEN PTGES3 PTGR1 PTPN23 PTPRA PTPRM PUM2 PUM3 R3HDM1 R3HDM2 RAB10 RAB35 RAB3GAP2 RABEP1 RABL6
RAD51B RANBP2 RAPGEF1 RARB RARS2 RBFOX2 RBFOX3 RCN1 RCOR1 REV3L RFWD3 RFX7 RNF213 RNF34 RNFT2 ROBO1 RPL32 RPLP0 RPLP1 RPN2 RPRD2 RPS21 RPS4X RSRC1 RTN3
RTN4 RUVBL2 S100A10 S100A4 S100A6 SAE1 SARAF SCAF4 SCFD2 SEM1 SEPTIN7 SEPTIN9 SERBP1 SERGEF SERPINE1 SET SETD2 SETD5 SFI1 SH3PXD2B SIL1 SLC25A2 SLC30A5 SLC35B4 SLC38A10
SLC39A6 SLC6A6 SMAD5 SMARCC1 SMARCC2 SMURF1 SMYD3 SNRPB SPATA7 SPG7 SPIDR SPPL2A SPTAN1 SPTBN1 SQSTM1 SRPK2 SSH2 ST6GAL2 STAG2 STAU2 STK24 STRBP SUMO2 SURF4 SYBU
SYT1 SYTL2 TADA2A TAGLN2 TANGO6 TBC1D22A TBC1D5 TBCD TCEA1 TCOF1 TEAD1 TENT2 TET3 TFCP2 TFDP2 TGFBR3 TGOLN2 TKT TLE1 TLK1 TMBIM6 TMEM230 TMEM51 TMTC3 TNPO1
TNRC6C TOM1L2 TOP2A TP53 TPI1 TRAPPC9 TRIP12 TUBB TUBGCP5 TXN2 TXNRD1 U2SURP UBA2 UBE2E3 UBE2G1 UBE2K UBE4A UBL4A UGDH USP24 USP32 UTP20 VDAC1 VDAC2 VIM
VPS13C WDFY3 WDPCP WDR43 WDR62 WNK1 WWOX XPO1 XPR1 XRCC5 XRCC6 YIPF6 YWHAQ ZCCHC7 ZDHHC17 ZFX ZMYND8 ZNF236 ZNF280D ZNF43 ZNF566 ZNF644 ZNF652 ZSWIM6

Set: A549 TUCIDINOSTAT 10NM 72H
